# RPS13

Organism: Homo sapiens
Source: Harmonizome dataset CM4AI KOLF21J CRISPRi Gene Perturbation Atlas
Set type: gene perturbation
Association: gene-gene perturbation associations by differential expression of gene A following perturbation of gene B
Measurement: gene expression by RNA-seq

ribosomal protein S13. Ribosomes, the organelles that catalyze protein synthesis, consist of a small 40S subunit and a large 60S subunit. Together these subunits are composed of 4 RNA species and approximately 80 structurally distinct proteins. This gene encodes a ribosomal protein that is a component of the 40S subunit. The protein belongs to the S15P family of ribosomal proteins. It is located in the cytoplasm. The protein has been shown to bind to the 5.8S rRNA in rat. The gene product of the E. coli ortholog (ribosomal protein S15) functions at early steps in ribosome assembly. This gene is co-transcribed with two U14 small nucleolar RNA genes, which are located in its third and fifth introns. As is typical for genes encoding ribosomal proteins, there are multiple processed pseudogenes of this gene dispersed through the genome. [provided by RefSeq, Jul 2008] (NCBI Entrez Gene Database, 6207)

Increased expression (540):
DHX37, SYNPR, NDRG2, ARHGEF5, DBF4B, MAD2L1BP, LMTK3, CZIB, DPM2, OMA1, TRPM6, TRIM32, BMP8A, TNFSF12, YDJC, TCEAL8, TARS2, GRAMD4, IL17RA, DPP7, TYK2, ARHGAP1, LRRC49, ENDOV, NOAZFP,
GNB3, CSTF2, MNT, NXPH2, WIPF3, DEF8, PTPRN2, FURIN, SLC12A2, HHLA1, XG, SPATA21, COLEC11, GDF15, TEKT5, PVR, AMMECR1L, NFKBIA, MAN2C1, SLC30A1, RAPGEF3, PCDHB16, DHODH, NTRK1, SPP1,
IFIT5, CD74, CRYM, ANKRD39, ACOT2, E2F1, SPSB3, LTC4S, RFTN1, SRPX, TEDC1, GRIA3, TK1, BIK, MTMR6, IDH3A, ADISSP, NPHP1, COL16A1, SLC44A3, MYO15A, CD24, TRIM68, SCRIB, ZNF48,
SRM, TALDO1, ATRAID, SLC35E1, POFUT2, DNAJC12, SLC50A1, URM1, PRKAB1, KCTD15, NUDCD1, LMTK2, CLIC1, EIF5A, H2AZ1, DCAF11, MRPS26, IAH1, SEMA6B, EBP, TIPIN, ZBTB8B, WASHC2C, C6orf132, SMARCB1,
FTL, CHCHD2, CDC42, GUCY1A2, POLR2F, CPPED1, JOSD2, LFNG, C6orf52, TIPARP, LIN37, CD4, ZNF582, TCL1A, SULT1A1, LURAP1, LRCH4, CHGA, ANGPT2, REL, TMEM63C, ZNF234, C19orf38, KLHL32, PLEKHB1,
FBXO8, DUS3L, HDHD3, SAP18, PNCK, FSD2, MED18, TNC, PIGQ, CORO1A, CYB5R5, ADAMTS1, GLS2, PDZD7, ERN2, RUNDC3A, TMEM151A, SLC26A5, TNNI3, OCEL1, HPCAL1, ADGRE5, LRRTM2, AKR1C3, ZNF669,
ISM1, EPS8L1, DDIT4L, ZBTB47, PGBD1, CYB5R1, DET1, TRAFD1, TEF, ZNF746, FBRSL1, FAM3A, NPAP1, TUBB4A, LMO1, NUAK2, HMSD, DUSP11, PKMYT1, BCS1L, LIX1L, MYO3A, NEK10, ZCWPW2, CLVS1,
SLC2A8, CEACAM1, ADD3, CASZ1, SPRR2A, STMN3, TECR, DUSP7, MTF1, ALX1, YIPF1, APOBEC3B, EMG1, DECR2, SYT13, SYT17, HSD11B1L, SPC24, HSPA12B, MDK, LAMA4, PELI3, DLST, ZSCAN30, PPP1R17,
PI4KB, ANKRD36B, CIBAR1, STPG4, H4C9, MUCL3, H4C4, H2BC18, FNDC10, IFT70A, LINC02762, LOC107985101, CATSPERQ, HROB, NEXMIF, NTMT2, ITPRID2, CARMIL2, MARCHF1, MIGA2, TLCD4, RXYLT1, POGLUT2, TEPSIN, LOC112694756,
MYL11, ATOSB, SLC68A1, DUSP18, CPNE9, SPDYE18, A2ML1, ZSWIM8, MFSD2B, GLYCTK, LYSMD2, CUL7, DOLK, ACP1, PRSS16, MEX3B, FAM43B, RAB15, IRF1, DDX43, RAB42, RNASE4, ASPHD1, PEX6, PRB2,
ISG15, MAP1LC3A, SLC25A10, CLDN5, MAGEB2, S1PR5, RABEP2, ALKBH6, RECQL4, PPOX, ST3GAL1, ST3GAL4, RBM4B, RBM48, DNAL1, MGLL, SOAT1, CSF1, RGS20, OSGEP, PRR4, FAM171A2, HBQ1, ZNF772, MYH15,
SLC45A3, BBS10, RANBP9, MOB3A, PRRT3, C1QL3, PRR3, TXNRD2, TRPV1, SPATA1, STAMBPL1, CXCR2, CLRN1, C11orf98, HSD17B14, PLXNC1, CNPPD1, SRCAP, CLDN34, MAP3K11, RGS14, BTN2A1, CACTIN, PF4, GCH1,
KCNF1, TAC4, KDM4D, ERMAP, FJX1, WDR49, ZNF549, ZFPM1, HGH1, ZMIZ1, RPP40, HOGA1, PLAT, RAB40B, ZNF367, C22orf15, CCDC88B, MEMO1, HS3ST1, FBXL3, ME3, MET, NHERF2, ACAA2, FAM78B,
C11orf65, DACT1, TMEM109, RINL, ERICH5, RHEBL1, RFX8, CDR2L, EFHC1, PKD1, ZNF136, KCNK6, NAIF1, GLYATL1, ACRV1, FNDC4, PRNP, CPA6, HLA-DQB1, CD247, LHX4, ZNF490, ZIM3, POGK, SVOPL,
MARS2, RPL7A, NTN5, NRP1, UBL4A, EPOR, TRMT44, EFCC1, PC, LRRC23, BCLAF1, BOK, FAM151B, USE1, ATP7A, CDC42EP2, DAGLB, TMUB2, KLHL11, KLHL12, NOTCH4, GDPD2, CHST13, ZDHHC24, NIT1,
VWA3A, HPSE2, ZNF420, P2RY12, TMEM134, ARTN, EMP3, ERCC5, THOP1, ZFPM2, IL1A, DCDC2C, ZNF599, LRRC4, PLD1, EIF5AL1, SCUBE1, AMH, CYP3A5, RAN, C1QBP, VSTM1, MAP2, KLK3, ZNF841,
CPA2, RANBP10, DGKG, TXNDC15, VEGFC, EXOC7, RBPMS2, CCDC71L, GMPPB, SURF2, ASNS, BORA, SPX, PANO1, PITRM1, CTDSP1, FANCD2OS, TCF7, ACADS, KAT2A, GALE, PIEZO1, CYGB, OGFOD2, ZNF487,
PARP16, SPN, CLCN1, GCC1, RLN1, SORCS2, KCNIP3, MYL6B, ARRDC1, SH3RF2, ZNF559, PARM1, CD2BP2, HAS2, TTLL9, AURKAIP1, LGALS8, EIF1AX, BMP4, PRDM11, ZNF154, GPR108, NPIPA8, LEMD2, LRRIQ1,
TUSC1, KIF24, CA4, FBLL1, FZD4, FITM2, GALNT12, REEP4, ANKRD7, DISP2, ABHD8, DGAT2, MAVS, ENDOD1, SULT1C2, USP38, JUN, NPAS2, NPAS1, FGF16, ARHGEF6, LIMS2, VSIG10L, SKP2, LRRC34,
CD86, RUFY2, PPP1R36, GTPBP10, CERCAM, PDGFRL, ZNF671, GDAP1L1, CRELD1, ZFP36, TBXAS1, TOMM6, TEX30, PTPN5, IER5L, GYG1, TVP23C, GSTO1, FDPS, TTC9C, A1BG, PPP1R14B, DMXL1, AGPAT2, MSMO1,
LPCAT1, BST2, SLC39A1, CRBN, SPDYE21, ZHX3, ASPHD2, DPH2, APEX2, CCNE2, CAMKK1, BCL7B, LGALS3BP, WBP1, EFS, BCO2, MYRFL, CBX6, METTL18, STK17B, ORMDL2, BPGM, EME2, AADAT, HCCS,
PUF60, AFTPH, AP1M1, VIPR1, DCTN2, GCSH, PRDX2, SNRNP25, RAB8A, MT1X, ATP5F1A, KIAA1191, CMTM4, KIN, MTERF4

Decreased expression (338):
PARD6B, FADS3, MIX23, DENND2B, CETN2, DNAJC6, METTL17, ZNF891, SUCO, C17orf75, PACRGL, MCM7, PHF10, MGA, FBXL7, CCM2, CCDC137, GPR176, KRAS, MAX, TSPAN9, DDX52, NOP58, LINGO2, ZNF124,
DCAF16, SLC33A2, MAP7D1, FGFR1, TMEM164, ZBED11, ZNG1A, DBNL, RPRD2, ILRUN, ZNF724, IDS, SRF, SLC4A1AP, COL4A1, PES1, HRH2, ACOX1, COL9A1, TMEM117, GABRA3, GAR1, FOXRED2, APEH, YBEY,
ADA2, ATP6V1E2, CCDC77, ZNF892, USF3, UBAP1, BRD9, PALLD, RAB17, CNOT12, GRIK5, ARHGAP8, KAT6A, LARP1B, ARHGAP17, VPS13D, CTNND1, CPNE4, CGNL1, PCBD2, SLC7A11, HLA-E, SHMT1, FLOT1, PNRC1,
VAV2, FRMD6, STARD13, CAT, LEPR, EPHX1, AMPH, CENPQ, CDK7, ERMP1, TRAF3IP2, DOP1B, KATNAL1, GAP43, POLR2J3, ARSG, DUS1L, LNP1, IMPA1, GALC, ACACA, GRN, SYCP2L, TET2, DDX41,
FMNL3, GALNT8, CAVIN3, ELP1, COL11A1, TWF1, RGP1, CHN2, KLF7, F2R, FHL1, RASGEF1B, F11R, SDF2L1, ZNF620, SPTBN2, MEGF10, ERCC3, BIN1, ZNF138, KIF3C, RRP7A, ELOVL7, AJAP1, ZNF331,
PYGL, MTF2, TRNAU1AP, GDF11, PFKP, TUBD1, GOLPH3L, TRAPPC10, CDK16, CCDC91, KIF13A, AEBP2, DTNB, HOMER2, CYB561, ZNG1E, CLDN19, MED20, GAK, LNX2, VAT1, TSGA10, MTMR9, THAP6, ABHD10,
TXNDC5, PCYOX1, POMGNT2, GAN, TWNK, PDZD4, BTBD8, GLI3, UST, RNF166, PI4K2B, SAT2, TERT, CREBRF, PIGT, RPAP3, ALMS1, FAM234B, SLC2A1, UQCC6, VIRMA, H1-0, MBD6, MEGF11, P2RY1,
SVEP1, ZNF92, ERBB3, MAN1C1, THSD7A, OTUD1, METTL26, RPF1, PIGG, CINP, ESS2, ZNF585B, RNPEP, MAP9, TMEM276, ZBTB18, ZNF585A, USP43, THBS1, MMS22L, CCDC14, HEXD, SRSF8, PDPK1, PPP1R12C,
ZFP62, DFFA, CDCA7L, CHST9, NPAT, DYNC1LI1, EPB41L4A, PSMD1, AP3M2, JAKMIP2, RABIF, DNAJC24, TFIP11, TXNL4B, GRIK4, KIF18A, TTC32, FAM114A1, DNAJB2, NCAPH, ALDH2, USP34, DLG5, SLC9B2, CHST8,
C5orf24, ST6GAL1, NIPAL1, TSR3, RHBDD1, FCHSD1, FRYL, CCDC171, ALG1, RIN2, SPRYD7, CLMP, ATP7B, IFT88, RNASEH2C, RNASEH2B, MAML1, DIAPH1, PHF6, WWC2, DAB2, IMMP2L, PCBP4, DENND1B, PRDM5,
COPS8, TRAPPC2, SAMD3, TRIML2, SEC24C, C8orf76, ARHGEF26, RASSF2, ZNF189, GOSR2, ITPRIPL2, RBM39, PGGT1B, PLK2, COPG2, SARS2, ZNF691, PLEKHM2, TPCN2, STX7, DRG2, MTCL1, INTS4, ZNF266, HECTD2,
NDUFB1, GATB, PDE8B, CENPF, ZFP30, UROS, TMEM222, LANCL2, YEATS2, DNHD1, ZNF711, DHRSX, LDLRAP1, EP300, BLOC1S5, TBCB, CDV3, PALM2AKAP2, EXOC2, NDFIP1, LDB2, UHMK1, TASP1, C20orf96, DARS2,
NDEL1, PIP5K1B, SMIM15, PSMG2, MCM2, NOTCH2, HELZ, EIF6, ECPAS, C1S, CPAMD8, INSIG2, MSRB1, ATP8A2, RP9, SERTAD2, CBY1, TCTN3, ARL4A, PLPBP, DDHD1, LRRC8A, SMARCAD1, LUC7L3, SHROOM4,
CNOT1, DAP, UCP2, ATAD2B, COL4A6, RPS6KA3, C2orf68, LRRC41, MORC3, SRSF4, NPEPPS, SIRT1, SSR1
